Organism: Mus musculus (genes given as human orthologs)
Source: ChEA3 benchmark signatures
Content: genes that go down after a single transcription factor is knocked out, knocked down or overexpressed (GEO study)

Genes (270):
MTAP, DDX56, FNIP2, CMSS1, CLUH, SNORA33, NOL11, MRPS27, KLRK1, GUSB, METTL1, IFITM3, SLC16A3, TFAP4, MRPS18B, NAT10, CTPS1, QTRT1, RPP40, SNORA26, GOT1, SNORA69, MRTO4, MPHOSPH6, TNFRSF8,
MT2A, WDR4, ADI1, MFSD2A, WDR75, RPP14, DTD1, ERCC8, SNORA24, H2AC4, SNORA74A, SHMT1, WDR36, SNORA62, GAR1, LRP8, SNORD49A, YARS1, SNORD22, TOMM5, MPHOSPH10, POP1, AARSD1, POLR2F, SCO1,
GRWD1, PPAN, AASDHPPT, SIGMAR1, RUVBL1, SMYD2, NOB1, LYAR, TMEM97, POLR3D, IST1, SNORA52, H4C6, BATF3, EXOSC1, MRPL38, PTPN5, RPP25, EMILIN2, DIMT1, SIMC1, BSPRY, AK4, KNOP1, PFKL,
SNORA21, ELOVL6, ZCCHC10, NOC3L, H4C11, GSTO1, PUS7, LIPG, MRM3, EGLN3, RPF2, MYC, RANGRF, PGM2, NDC1, DUSP7, ATAD3A, GEMIN6, SNORD47, AKAP1, PUS7L, PPIL1, GNL3, FABP5, MRPL47,
NSUN2, GATM, KLRC2, SRM, URB2, SLC68A1, METTL13, UBE3D, MRPS5, XPOT, WDR43, TPI1, H19, SNORA73A, WDR12, NUP43, AHCY, UTP14A, SNORD42B, SNORA75, DCTD, BAG2, BNIP3, QTRT2, BRIX1,
ADK, CLYBL, ICAM2, MECR, COQ7, TNFRSF21, PGD, POLR1B, SNORD37, NLN, DNPH1, SLC25A13, IL33R, PDK1, IRAK1BP1, NDUFAF4, FKBP4, PRXL2A, CCDC163, TMA16, SNORD14D, SNORA73B, NSUN5, SNORA65, MYBBP1A,
SNORA70, MNS1, SNORD73B, IFRD2, ACSL3, KYAT3, PLAC8, SUCLG2, NUDCD1, TOP1MT, PRMT1, SNORD1B, RRP15, YDJC, MAOA, DKC1, IFITM1, IPO4, AATF, HEMGN, BCAT1, RRP9, SLC39A10, DOHH, HSPA9,
WDR77, POLR1A, CENPV, NT5DC2, SNORD87, PPRC1, SLC25A37, PDSS1, C1QBP, SNORD82, BEX2, NDUFAF6, SFXN1, CDCA7, SMYD5, WDR3, UTP15, UTF1, TSPAN4, RYK, SLC35F2, MT1A, SNORA7A, NEFH, SNORD35A,
CABLES1, RMRP, NAA25, NIFK, SLC16A1, SHMT2, MTHFD1, SNORD68, LPCAT4, MDN1, DUS4L, THOP1, P2RY14, NME4, FADS2, UTP4, ZNRD2, PSAT1, EIF2B3, SNORD33, GCAT, PNPT1, SDAD1, PWP1, SLC25A33,
SPIRE1, SNORD53, KLRC1, SLC19A1, GLS2, GALK1, DYRK3, SNORD57, PDP2, NIP7, NOP16, CLPP, SNORD38A, FASTKD2, PECR, PSMG1, FTSJ3, TSR2, ASNS, EEF1E1, WDR74, SNORA23, TIMM10, BZW2, UTP20,
CCDC116, FUT4, TRMT10A, WDR55, TIMCC, RPL13A, NOP2, PRMT5, ZC3H8, SNORD58B, TADA2A, TIMM9, SNORD49B, HSPBP1, GPATCH4, FAM185A, ARHGDIG, SNORD52, LAP3, RPL30

Experiment: MYC KO MOUSE GSE58079 CREEDSID GENE 2553 DOWN
